# NPM1 mutated npm human GSE34860 sample 1737

Organism: Homo sapiens
Source: Enrichr library Gene Perturbations from GEO
Set type: genes differentially expressed after knockdown, knockout, mutation or overexpression of the named gene
Resource: http://www.ncbi.nlm.nih.gov/geo/

Up-regulated or higher (373):
FNBP1, HNRNPR, SERPINB2, FCER1G, NDFIP1, IMPA1, NCF1, CSTB, H2BC12, TENT5A, ARF1, CTSL, EIF3H, AQP9, SDHAP1, ADGRG1, CDKN1B, HSPA5, MORF4L2, ARL4A, HNRNPA2B1, HMGB1, TIMP1, PDGFC, BEX1,
IGF2BP2, AIF1, EEF2, G0S2, FMNL1, NPC2, HCAR3, SMC4, EIF1, C5AR1, AP2M1, LILRB3, CXCR4, HMGN2, RTRAF, CPA3, PNRC2, TPI1, QSOX1, SEC61B, CFD, SNRPG, TMED10, MIF, GABARAPL2,
NBPF15, CLEC11A, FABP5, IFNGR2, PFN1, RHOB, IGL, MT1X, TALDO1, CD37, ODC1, RPS4Y1, IER3, TUBB4B, RLIM, UBE2E3, POMP, BLOC1S5, COMMD3, PKM, CAPG, RNPEP, TNFRSF1A, IFITM3, HOXA9,
ZFP36, RPL13, TSPO, PBX3, ATP5F1E, SLC35E2B, GOLGA8H, ITGB2, YWHAB, DUSP1, HK3, FDFT1, LYN, CAPZA1, HEBP2, ATP6V0D1, PDCD6IP, IRAK1, HSBP1, NBPF10, RAP1B, ARL6IP1, PTPRC, NDRG1, BEX4,
ARPC5, PKD1P1, PABPC1, EIF4H, COTL1, RNASE6, H2BC6, PI4KAP2, KPNA2, MORF4L1, FTL, FGR, CYAT1, ERH, BMI1, LAPTM5, DYNLL1, FBP1, BANF1, H2BC4, DNAJA1, LOC652493, BTG1, S100A10, HSPA1B,
FNDC3B, COL4A5, GGA1, KLF4, DDIT4, TUBA1B, MYB, FOSB, NCF2, LITAF, SF3B1, HLA-E, ADA2, WARS1, TMEM59, FNTA, YWHAQ, LGALS2, DNAJB1, H2BC21, ACTR3, JUNB, DDX5, LGALS3, PTGS1,
GRN, HLA-G, LGALS3BP, ARPC3, H1-10, FAM117A, BASP1, ELF1, TIPARP, SATB1, CST3, GRINA, MT2A, ATP6V1B2, LOC399491, HSD17B12, NDUFC1, CFL1, VNN2, PF4, FTH1, NREP, TMEM176B, H2AC6, TNS3,
EIF4A2, BCL6, ALOX5AP, FOXO3, CD52, ANXA5, FCN1, GLO1, SLC2A14, ADM, SH3BGRL3, HILPDA, SRP19, FOS, RPS26, TMSB4X, CAT, MT1F, SFPQ, NAMPT, GMFG, KPNB1, ARL6IP5, JUN, NCF1C,
CNBP, GNB1, VOPP1, UCP2, CIRBP, NPTN, RPL8, ACADVL, RNASE2, RTN4, SLC2A3, ARHGDIB, H2BC12L, H3P6, HOXB2, RAC2, ADI1, LAPTM4A, GOLGA8B, SDHA, UBA1, CTSH, VCAN, H1-2, MT1HL1,
SRSF5, ANXA2, IFI30, VAPA, FTO, FTH1P5, GNG5, PTPN7, IRS2, PGAM1, TAF10, ALDOA, LY6E, NOP10, TRIB1, ZYX, RGS2, PRPF40A, DMXL2, HCLS1, MSRB1, PABPC3, SRP9, LBR, KLF2,
PPA1, ISG15, HNRNPAB, RPN2, S100A6, H2BC7, CAST, H3-3B, PSAP, ASH2L, PRR13, ATP5PB, RPS3, ARHGAP15, SEC31B, TCEA1, TREM1, MARCKSL1, LST1, HLA-F, LIPA, CLNS1A, PGM1, HLA-A, ATP5MC2,
DYSF, CTSC, HLA-J, MAFB, MT1E, VIM, HNRNPK, TCIRG1, EVI2A, CEBPB, NXF1, HOXA10, IGLV1-44, MGLL, ARL8B, IFITM1, ZFP36L2, HSPA1A, F13A1, ANXA1, EMP3, CCT5, SUMO2, EIF3E, PTGES3,
AZU1, TNIP1, IGHG2, CX3CR1, ADAR, COA3, IL1B, MEIS1, DEFB1, COX8A, HIF1A, ICAM2, IFITM2, BEX3, TNPO1, TNFRSF1B, OAZ1, ZNF638, H2BC5, INTS8, LAMP1, BAHCC1, SERPINA1, MX1, MSL1,
SLC30A1, LPXN, IMPDH2, ARGLU1, SELENOP, NOMO2, PPBP, SELL, NFIL3, SINHCAF, CD14, CREG1, S100A12, SH3BGRL, ATP6V0C, PRDX1, RPL13AP6, LILRA6, MAN2B1, MT1H, LIMS1, NOP53, BIRC2, MSN, CMTM6,
CLEC2B, PRKACB, SNX3, LRP10, TMEM176A, SLA, IFIT3, LAPTM4B, IGLC7, MAT2B, TUBA1A, MFSD1, PLD3, H2AC19, HOXA5, SRP14, APOC2, CTSB, PRSS21, TAF7, SCPEP1, NPIPA1, TXNIP

Down-regulated or lower (227):
ACTG1, ADGRE5, AHSP, AKR1C3, ALAS2, ALDH2, ANP32B, APEX1, ATF4, ATP5F1C, ATP5MG, B2M, BLVRB, BPI, CALCOCO2, CAMP, CANX, CCL4, CCNA1, CD24, CD244, CD34, CD38, CD48, CD53,
CD69, CD74, CD99, CEACAM6, CEACAM8, CEBPA, CHCHD2, CLC, COPS3, COX7A2L, COX7B, CPVL, CTSA, CTSW, CXCL2, CXCL3, CXCL8, CYTL1, DEFA3, DEFA4, DNTT, DYNLT1, EEF1A1, EEF1A1P9, EEF1B2,
EEF1G, EIF3D, EIF4A1, EIF4B, ELANE, ERP29, FAU, FBL, FBXO7, FECH, FHL1, FOXC1, FXYD5, GLRX, GLRX5, GNA15, GOLPH3, GPX1, GSTO1, GTF3A, GYPC, H1-0, H4C3, HAUS4, HBA1,
HBB, HBD, HBG2, HINT1, HLA-B, HLA-C, HLA-DMA, HLA-DMB, HLA-DPA1, HLA-DPB1, HLA-DQA1, HLA-DRA, HLA-DRB1, HLA-DRB4, HLA-DRB5, HMBS, HMGB2, HMGN3, HNRNPA1P10, HSD17B11, ICAM3, IER2, IGFBP7, IGLL1, IRF8,
ITGAE, ITM2A, ITM2B, ITM2C, KIT, LCN2, LCP1, LDHA, LGALS1, LOC100133583, LSP1, LTF, LY86, LYZ, MAN1A1, MEST, MIR1244-3, MPC2, MPO, MS4A3, NDUFB11, NFKBIA, NIBAN1, NKG7, NPM1,
PABPC4, PDLIM1, PFDN5, PFKP, PHB2, POU4F1, PPIA, PPT1, PRG2, PROM1, PSMA6, PSMB7, PTDSS1, PTMAP5, QARS, RAB32, RGCC, RIPK2, RNASE3, RNF130, RPL10, RPL10A, RPL12, RPL13A, RPL15,
RPL17, RPL19, RPL23A, RPL24, RPL30, RPL31, RPL32, RPL35, RPL36A, RPL37, RPL38, RPL39, RPL41, RPL6, RPL7A, RPL9, RPLP0, RPLP0P6, RPLP1, RPS11, RPS13, RPS14, RPS14P3, RPS15A, RPS16,
RPS17, RPS18, RPS19, RPS2, RPS20, RPS21, RPS24, RPS25, RPS27A, RPS29, RPS3A, RPS4X, RPS5, RPS6, RPS7, RPS8, RPS9, RPSA, S100A8, S100P, SAT1, SCCPDH, SERPINB1, SERPINB6, SERPINF1,
SESN1, SF3B5, SLC25A6, SLC38A1, SLC38A2, SLC4A1, SLPI, SNCA, SNRPD2, SORL1, SRGN, STAB1, TARP, TESC, TEX30, TFRC, TKT, TMSB10, TNFAIP3, TPT1, TRGC2, TRH, UBA52, UQCRH, UXT,
VSIG4, WASHC2C

Study: GSE34860
